Set: BRD-K41303952_-666_MCF7_6.0_h_10.0_um
Species: Homo sapiens
Database: Harmonizome dataset LINCS L1000 CMAP Signatures of Differentially Expressed Genes for Small Molecules
Set type: small molecule perturbation
Association: gene-small molecule associations by differential expression of gene following small molecule perturbation
Measurement: gene expression by L1000 assay

Increased expression (38):
SCD MS4A3 SOX4 SERPINA1 LITAF AZU1 HMGCS1 1060P11.3 MAPKAPK2 DDIT4 CDA BSG INSIG1 ELANE AKR1C3 SQLE IDI1 SLC2A3 ADA2 CPD CEACAM6 FADS1 S100A7 CLC PAK1
MPO DHCR7 CST7 KRT19 S100A9 S100A8 FASN LDLR PRTN3 MSMO1 RAB11FIP1 HMGCR CITED2

Decreased expression (21):
- ALDH1A3 (aldehyde dehydrogenase 1 family member A3)
- C1orf116 (chromosome 1 open reading frame 116)
- CXCL14 (C-X-C motif chemokine ligand 14)
- CYP3A5 (cytochrome P450 family 3 subfamily A member 5)
- DAPK1 (death associated protein kinase 1)
- DKK1 (dickkopf Wnt signaling pathway inhibitor 1)
- DLK1 (delta like non-canonical Notch ligand 1)
- DPYSL3 (dihydropyrimidinase like 3)
- EFEMP1 (EGF-like fibulin extracellular matrix protein 1)
- FCGBP (Fc gamma binding protein)
- FGFR3 (fibroblast growth factor receptor 3)
- GUCY1A1 (guanylate cyclase 1 soluble subunit alpha 1)
- HOPX (HOP homeobox)
- ICAM2 (intercellular adhesion molecule 2)
- IL13RA2 (interleukin 13 receptor subunit alpha 2)
- NFIB (nuclear factor I B)
- RGS4 (regulator of G protein signaling 4)
- SPARC (secreted protein acidic and cysteine rich)
- SRPX (sushi repeat containing protein X-linked)
- ST6GAL1 (ST6 beta-galactoside alpha-2,6-sialyltransferase 1)
- TAGLN (transgelin)
